Set: BRD-K74305673_IMD 0354_MCF7_6.0_h_10.0_um
Species: Homo sapiens
Database: Harmonizome dataset LINCS L1000 CMAP Signatures of Differentially Expressed Genes for Small Molecules
Set type: small molecule perturbation
Association: gene-small molecule associations by differential expression of gene following small molecule perturbation
Measurement: gene expression by L1000 assay

Increased expression (60):
1060P11.3, AARS1, ACSL1, AREG, ARHGEF2, ASNS, ATF3, AZGP1, CCNG2, CD163, CD55, CHAC1, CHRDL1, CRISPLD2, DDIT3, DDIT4, DUSP4, DUSP5, FOXO3, G0S2, GARS1, HERPUD1, HMOX1, IFRD1, INSIG1,
KDM3A, KLF4, KRCC1, LPIN1, MYC, NBPF10, NFIL3, NPY1R, NUPR1, OSBPL10, PCK2, PELI1, PHGDH, PHLDA1, PMAIP1, PSAP, PSAT1, SCNN1A, SHMT2, SLC3A2, SLC7A1, SLC7A11, SLC7A7, SNHG32, SOX4,
TBC1D9, TMEM100, TNC, TRIB3, TSC22D3, TXNIP, VCAN, VEGFA, WARS1, ZBTB38

Decreased expression (19):
ALDH5A1, ALOX5AP, ATF5, FABP5, GJA1, H2AX, HHEX, IFI44L, LAPTM5, MAT2A, MEIS2, MXRA7, NME4, PCDH7, SELENOW, SLC27A3, SRSF2, TFPI2, VDAC1
